Organism: Mus musculus
Source: Enrichr library HDSigDB Mouse 2021
Set type: gene signatures collected for Huntington's disease research
Resource: https://www.hdinhd.org/

Genes (700):
Abcc12, Abcc6, Abcc8, Acan, Acap3, Ace, Ace2, Ache, Ackr2, Actl6b, Actn1, Actn2, Acvr1, Acvrl1, Acy1, Adamts17, Adamts3, Adarb1, Adcy1, Adcy4, Adcy9, Adcyap1, Adprhl1, Adra1d, Adra2b,
Adra2c, Agap2, Agap3, Agbl1, Agfg2, Ago4, Alox12b, Amhr2, Angptl2, Ankmy1, Ankrd13b, Ankrd2, Ankrd23, Ankrd33b, Ankrd35, Ankrd50, Ankrd63, Ano2, Ano3, Arc, Arel1, Arf3, Arhgap33, Arhgef2, Arhgef39,
Arid3b, Arpp21, Asb2, Astn2, Atp2a2, Atp2b1, Atp6v1c2, B4galnt3, Baiap2l2, Bank1, Barx2, Baz1a, Bcr, Bmp2, Bmp3, Bnipl, Brinp2, Brsk1, Brwd1, Cabp1, Cabp7, Cacna1h, Cacna1i, Cacna2d3, Cacnb3,
Cacng1, Calm1, Calm2, Camk1g, Camk2b, Camk2n1, Camk4, Camkv, Cartpt, Ccdc149, Ccdc187, Ccdc42, Ccdc92b, Cck, Cckbr, Ccl25, Ccm2, Ccn2, Ccn3, Ccnf, Ccno, Ccr6, Ccsap, Cd164l2, Cdc42ep3,
Cdcp1, Cdh22, Cdh9, Cdhr1, Cdk17, Cdk19, Celf1, Cep19, Cgnl1, Chn1, Chrna4, Chst15, Chst9, Ciart, Cish, Clec12a, Clspn, Cnst, Cntnap1, Cntnap4, Coa7, Col11a2, Col14a1, Col15a1, Col19a1,
Col6a1, Col6a2, Coro2a, Cort, Cplx3, Cpne5, Cpne9, Crabp1, Crabp2, Cracdl, Crebrf, Creld1, Crh, Crispld1, Crocc, Crtac1, Crybg3, Csnk1g2, Ctxn1, Cwh43, Cx3cl1, Cyld, Cyp27b1, Cyp2r1, Cyp2s1,
Cyp46a1, Dazl, Dcaf17, Dclk3, Ddx11, Deptor, Derl3, Dgkg, Dgkh, Dgkz, Dipk1a, Diras2, Dkk2, Dlgap3, Dmkn, Dnah1, Dnajc28, Dnase1l2, Doc2a, Doc2b, Dok3, Dok4, Dpf1, Drd2, Dusp1,
Dusp14, Dusp4, E2f1, Eepd1, Efna3, Egr1, Egr2, Emx1, Enc1, Epha10, Epha8, Epop, Erc2, Erf, Erlin1, Esyt3, Etnppl, Extl1, Fam135b, Fam163b, Fam20c, Fam241a, Fam43a, Fam78a, Fancb,
Far1, Fblim1, Fbln5, Fbxl16, Fbxo32, Ffar3, Fgf11, Fgf16, Fgf17, Fgf9, Fibcd1, Fosl2, Foxf2, Foxo6, Fpgt, Fsbp, Fst, Fut2b, Gabra4, Galnt14, Galnt17, Galnt18, Gas2l1, Gask1b, Gdnf,
Gdpd5, Gfod1, Gfra2, Gna14, Gnb5, Gng7, Golga7b, Gpat2, Gpc3, Gpcpd1, Gpd1, Gpr12, Gpr139, Gpr155, Gpr158, Gpr26, Gpr52, Gpr6, Gpr61, Gpr68, Gpr83, Gpr88, Gpx6, Grik2, Grin2a,
Grip2, Grm1, Grm2, Grm5, Gsg1l, Gucy2c, Gxylt2, Has3, Hcn4, Hecw2, Henmt1, Hpcal1, Hpcal4, Hras, Hrk, Hs3st2, Hs3st5, Hsph1, Htr1d, Htr2a, Htr4, Htra4, Hvcn1, Hyal3, Ido1,
Ier5l, Igfbp4, Igfbp6, Igfn1, Igsf9, Igsf9b, Il1rapl2, Il20ra, Impg1, Inf2, Inhba, Inka2, Inpp4a, Inpp5a, Inpp5j, Insyn1, Irak1bp1, Irf6, Ism1, Itga11, Itga5, Itga9, Itpka, Ivns1abp, Jag1,
Jph3, Jsrp1, Junb, Kalrn, Kash5, Katnal2, Kazn, Kcna4, Kcna5, Kcnab2, Kcnb1, Kcnc1, Kcng2, Kcnh1, Kcnh3, Kcnip1, Kcnip3, Kcnj11, Kcnj12, Kcnj4, Kcnj6, Kcnk3, Kcnq2, Kcnq3, Kcns3,
Kcnt1, Kcnu1, Kcnv1, Kctd17, Kdm3a, Kif17, Kif27, Kit, Klc1, Klf10, Klf16, Klhl2, Klhl3, Krt10, Krt80, Krt9, L3mbtl4, Lamb3, Lamp5, Lcat, Ldlrad4, Lemd1, Lgi2, Lingo3, Lpcat4,
Lpgat1, Lrrc10b, Lrrc20, Lrrc3, Lrrc32, Lrrc3b, Lrrk2, Lrrtm1, Lynx1, Lypd1, Lyst, Lzts3, Macrod2, Mafa, Mafb, Mamstr, Man2a1, Mapk1, Mapk11, Mapk4, Mapk6, Marveld3, Mast3, Mbtps1, Mc3r,
Mc4r, Mcf2l, Mcidas, Mcts1, Me2, Megf11, Mgat4b, Mgat5b, Mhrt, Mir212, Mmp17, Mn1, Mrc2, Mxd1, Myh7, Myh7b, Myo1b, Myo3b, Myo5b, Myo5c, Myo7b, Myt1l, Naa40, Nap1l1, Narf,
Ndfip2, Necab2, Nek2, Neto2, Neu2, Neurod2, Neurod6, Ngef, Nhp2, Nlrp10, Nod2, Norad, Npas2, Npas4, Npffr2, Nptn, Nptx1, Nptx2, Nr4a1, Nr4a2, Nrg2, Nrgn, Nrm, Nrsn1, Nsmf,
Nwd2, Nxph1, Nxph3, Nxph4, Obscn, Odf4, Ofd1, Oga, Oprk1, Osbp2, Osbpl3, Osbpl8, Otof, Otulinl, Ovgp1, Oxgr1, Papln, Pappa2, Paqr9, Pard6b, Parp6, Pcp4, Pcp4l1, Pcsk2, Pde2a,
Pde7b, Pdlim3, Pdp1, Pdzd2, Penk, Pgam2, Pgrmc2, Phex, Phf24, Phyhip, Pi4ka, Pitpnm2, Pitpnm3, Piwil2, Pja2, Pkhd1l1, Pkig, Plb1, Plch2, Pld3, Plec, Plekha5, Plekhg4, Plekhg5, Plk2,
Plk5, Plxdc1, Pmepa1, Pnpla1, Ppfia4, Ppm1a, Ppm1l, Ppp1ca, Ppp1r16b, Ppp1r1a, Ppp1r2, Ppp1r7, Ppp2r2c, Ppp3ca, Ppp3r1, Prcd, Prdm5, Prima1, Prmt8, Prpf40b, Prrt3, Prss12, Psd, Ptcd3, Ptch2,
Ptgs2, Pthlh, Ptk2b, Ptpn5, Ptpn7, Ptpru, Pwwp2b, Pycr1, Rab11fip4, Rab26, Rab40b, Rabl3, Ramp3, Rap1gap, Rap1gap2, Rapgef4, Rarb, Rasgef1a, Rasgef1b, Rasl10a, Rasl10b, Rasl11b, Rbm34, Rbp4, Rcan2,
Reep1, Rem2, Rfc5, Rflnb, Rgs10, Rgs11, Rgs2, Rgs8, Rhbdl3, Rhobtb2, Rmnd5a, Rnf112, Rnf166, Rnf169, Rnf207, Ror1, Rpl31, Rps6ka4, Rps6ka5, Rpusd1, Rragd, Rspo1, Rspo2, Rtl1, Rtl5,
Rtn4r, Rtn4rl1, Rtn4rl2, Rxrg, Ryr1, Ryr2, Ryr3, Sack1d, Sacs, Satb2, Sbsn, Scn11a, Scn2b, Scrn3, Scube2, Scyl3, Sdk1, Sec14l1, Sec14l3, Selenoi, Sema7a, Septin5, Serpinb8, Sfn, Sfxn3,
Sh3bgrl2, Sh3pxd2a, Shank3, Shb, Shc2, Shcbp1l, Sik1, Slc16a6, Slc16a7, Slc17a7, Slc1a1, Slc22a3, Slc24a2, Slc24a4, Slc26a5, Slc30a3, Slc35f3, Slc38a8, Slc39a2, Slc39a5, Slc4a11, Slc60a1, Slc6a6, Slc6a8, Slx4ip,
Smarcd3, Smim13, Smurf1, Snai3, Snca, Snn, Socs2, Sort1, Sowahb, Spata13, Spata2l, Speg, Spock3, Sptbn2, Srm, Srpk1, Sstr3, Sstr4, St3gal5, St8sia2, Stab2, Stac2, Strn, Stx3, Sv2b,
Sv2c, Syne1, Synpo, Synpo2, Syt12, Syt13, Syt9, Tamalin, Tbc1d4, Tbr1, Tdrp, Tgfa, Th, Thbd, Thrsp, Thsd4, Tiam2, Tle2, Tmco5b, Tmeff1, Tmem114, Tmem116, Tmem132a, Tmem132b, Tmem231,
Tmem38a, Tmem40, Tmod1, Tmprss6, Tnfrsf25, Tnfrsf4, Tpd52l1, Tph2, Tpo, Trabd2b, Traip, Trh, Trhde, Trib3, Trpc6, Tspyl5, Ttc8, Ttc9, Ttll11, Tuba4a, Tuba8, Ufsp1, Upb1, Usp12, Usp28,
Vat1l, Vgf, Vip, Vps50, Vps9d1, Vstm2b, Vti1b, Vwa7, Vwc2, Wdr17, Wdr54, Wfdc3, Wnk4, Wnt8b, Wsb2, Xkrx, Xpc, Xrra1, Yod1, Ypel5, Zbtb8a, Zcwpw1, Zmat4, Znrf1, Zswim6

Gene set: Yellow Module Eigengene Expression Profile Across Striatal Astrocytes Of R6/2 And Q175 Mice PMID31619545
Study: PMID:31619545
